Organism: Homo sapiens
Source: CM4AI KOLF21J CRISPRi Gene Perturbation Atlas, Harmonizome

Up-regulated genes (372):
AANAT, ABCA4, ABCB5, ABCC12, ABHD5, ACMSD, ACTA2, ACTL10, ACTN2, ADAM33, ADAP1, ADGRD1, ADRA1B, AICDA, AKAP6, ALK, ALX4, ANKRD33, ANKRD65, APLN, APOH, APOL6, AQP6, ARHGAP30, ARHGEF33,
ATP13A4, ATP1A3, ATP6V0A4, BBLN, BEST1, BRI3BP, BRMS1L, BSCL2, BTBD17, BTG4, C16orf86, C1orf87, C1QTNF9B, C4orf50, C7, CADM2, CAGE1, CARD18, CBLN3, CBY3, CCDC160, CCIN, CCNK, CCR7, CD79A,
CD8B, CDH22, CDYL, CENPT, CEP55, CER1, CFAP299, CFAP52, CFD, CFI, CGREF1, CHCT1, CHRNA9, CHRNB4, CHRNG, CISH, CLC, CLDN16, CMC4, CNTFR, CNTNAP3C, COL17A1, COL19A1, COL25A1, COL8A2,
COL9A2, CPEB4, CPED1, CPLX4, CRACDL, CRB1, CRHR1, CRYGA, CRYGB, CTNNA3, CTXND1, CX3CR1, CXorf65, DIABLO, DLL1, DMP1, DMTN, DNAH10, DNAI3, DNAJB6, DNAJB7, DNAJC6, DND1, DNM3, DOCK8,
DOK6, DOK7, DRD4, DUSP29, DUSP9, E2F3, EBLN2, ECPAS, EEF1AKMT1, EFCAB12, EFNA5, EGR1, EMG1, ENKUR, ENPP6, EPHA5, ERICH6B, ERMN, ERN2, F11, F13A1, FADS6, FAM167B, FBLN5, FBP1,
FCRLB, FEN1, FGF12, FGF8, FMO2, FNDC1, FOXA2, FOXL2NB, FRG1, FSTL4, FZD9, GABRG1, GAL3ST4, GARIN6, GCKR, GCNT7, GDNF, GFY, GLUD2, GNGT1, GNRHR, GPC6, GPHRB, GPR101, GPRC5C,
GRIN3A, GSTT2B, H3C1, HARBI1, HDAC4, HDAC9, HPGD, HS3ST1, HSD11B1L, HSH2D, HSPA9, HTR3C, HTRA4, IDNK, IFT70A, IFT70B, IL12A, IL23R, INKA1, INPP5D, INSYN1, IQCN, IRAK2, IRGM, ITGA10,
IZUMO3, JPH2, KATNA1, KATNB1, KCNJ15, KIF6, KLK7, KLLN, KRT23, KRT86, KRTAP5-11, KRTDAP, LGALS1, LGALS4, LOC124902436, LOC124903317, LOC124906010, LRRN4, LRRTM4, LSMEM1, LTBR, LYG1, LYPD5, MAB21L2, MADCAM1,
MAML3, MAPK8IP2, MARCHF10, MAZ, MC5R, MCF2, MDGA1, MFAP5, MGAM, MIP, MMP11, MMP26, MOGAT3, MPP4, MSC, MSR1, MXD4, MYL5, MYO18A, MYOZ2, NABP1, NDEL1, NDST4, NELL1, NIT2,
NMBR, NME8, NMRK2, NOB1, NR4A2, NUTM2F, OCM, OR14A16, OR4D1, OR5B12, OST4, OTUD1, PARP15, PARP3, PAX5, PCDH11X, PCDH17, PCDHB4, PI4K2B, PITX2, PLCXD2, PLPP4, PMIS2, PODN, POMC,
POU2F3, PPBP, PPIH, PRICKLE4, PRKD1, PROZ, PRR22, PRRT1, PSMA8, PTPRD, RAD51AP2, RAI1, RAMAC, RARS1, RASD1, RBP5, REELD1, RP1L1, RPLP1, RRH, RUFY4, SAMD15, SANBR, SAP25, SAXO1,
SCG2, SCN10A, SELENOW, SEMA3G, SEMA6D, SERPINB3, SERPINB8, SFTPB, SHISA7, SIM1, SLC12A1, SLC16A8, SLC22A11, SLC22A6, SLC24A5, SLC25A42, SLC36A2, SLC39A5, SLC41A2, SLC4A9, SLC6A11, SLC6A15, SLC6A16, SLITRK1, SLITRK3,
SMPX, SNAI2, SNTN, SPDYE16, SPINK14, SPMIP10, SPMIP2, SPTBN4, SRR, STAT1, STRIT1, SUSD2, TACSTD2, TBX10, TBXA2R, TCL1A, TDO2, TENT5C, TEX19, TGFA, TGM6, THNSL1, TLR9, TMEM100, TMEM229B,
TMEM235, TMEM236, TMEM61, TMEM63B, TMIGD1, TMPRSS11D, TMT1B, TNC, TNFRSF6B, TNMD, TP53TG5, TRIML2, TRIP13, TRPA1, TRPC5OS, TRPM3, TRPV2, TRPV5, TTBK1, TTLL2, TXLNB, TXNIP, UBXN10, UBXN2A, UCHL3,
UHRF1, UNC13C, UNC5D, USP36, VSIG10L2, WDR87, WDR88, WFDC1, WFDC6, WNK4, WNT2B, XK, YPEL4, ZBED6, ZBTB42, ZBTB5, ZDHHC11, ZGLP1, ZNF175, ZNF277, ZNF366, ZSWIM1

Silenced gene: GON4L
